# LJP006 MDAMB231 3H-AS-605240-10

Organism: Homo sapiens
Source: Enrichr library LINCS L1000 Chem Pert
Set type: genes differentially expressed after treatment with a drug or compound
Resource: https://clue.io/

Up-regulated or higher (28):
HSPA2 BAMBI SPON2 RCAN2 HOXC6 TACSTD2 TMEM204 PIK3C2B SPINK1 ACLY PTP4A3 IGKC MT1E CDH11 CXCL14 BEX3 NFKBIA ABCC4 GATA3 EMP2 AQP3 ALCAM PENK PLA1A CDK2
CDKN1B DHRS2 MYCN

Down-regulated or lower (68):
ZFP36L1 AZGP1 DUSP4 BIK TRIB2 FOSL1 TFF1 NEBL CCND1 TPD52L1 RNASE4 PFKFB3 PHLDA2 PMAIP1 BCL2A1 SPRY2 PLAUR PDGFC CD24 PLAAT3 CLC SAT1 CEACAM5 PHLDA1 TM4SF1
S100P COL9A3 ACOX2 ALDH1A1 TLR4 ETV5 ADORA2B BHLHE40 ALDH3A2 AGR2 PYGB C5AR1 MYO5C LYZ HMGA2 MS4A3 SSBP2 TNNT1 MYC SPRY4 KRT15 NELL2 DUSP6 SORBS1 EPHA2
STX1A KLF4 SIK1 PSD3 MAFF ENPP1 SOX9 ISG20 SPP1 FKBP1A IER3 TMEM158 MAP7 NPTX2 FZD1 EREG AREG ATP1A2
